TSHZ3 SIRNA T47D HUMAN GSE79586 RNASEQ UP
Homo sapiens, ChEA3 benchmark signatures

Content: genes that go up after a single transcription factor is knocked out, knocked down or overexpressed (GEO study)

Genes (458):
PA2G4, HSPA4, TPM3, ARCN1, RPL30, FHL2, RPL17, GFPT1, SEMA3C, MED13L, COXFA4, MT-ND1, ALDOA, YWHAG, ATP6V1G1, GNS, ATP2A2, CBX5, BLTP2, ITGB1, IGFBP4, PPP2CA, SERPINA1, RPL7, FKBP4,
CYCS, XPO1, XPOT, ANKRD52, LRPPRC, TAOK1, MTPN, JPT1, ENAH, CD46, MRPS18B, TMED10, CCT3, CTSB, PTGES, SRPRB, GOLM1, DYNLL2, MAPK6, KDM5B, NCOA4, RPL5, MORF4L2, ANXA2, GATA3,
PSMD12, LIN28A, FZR1, PTGES3, HSPA13, MICB, ATP6V0B, GFM1, TMSB4X, ARL8B, PTBP3, SLC3A2, RBBP7, MT-ND6, OGA, SLC16A6, RPL14, PBX1, CXXC5, RACK1, P4HB, H3-3B, PGAM4, EIF4A2, HSP90B1,
SLC7A5, PIP4K2C, TXN, TAGLN2, LDHA, SYPL1, RPL37, SEPTIN9, B4GALT1, PTPN11, TMX2, PSMD7, NPEPPS, TRAM1, PDZK1, HNRNPU, SUCO, WWC3, IBTK, ARF1, AP2B1, PSMD2, NSUN2, PDCD4, FDFT1,
YWHAZ, HSPA9, ESRP1, IL6ST, RPL7A, STC2, CCT6A, RPS6, MTCL2, SPINT1, GLO1, SERP1, U2SURP, LARP1, GNAS, RTN3, RNASE1, MRFAP1, TMEM245, RPL7L1, LAPTM4B, ERGIC2, FOXA1, CCT2, UBC,
MYOF, RPS3A, SSR3, CALM1, PPP2R1B, PFKFB3, GARS1, PRDX1, TXNRD1, NOLC1, ARF3, MYH9, STIP1, LCOR, PTTG1IP, FMN1, MT-CO2, CALM3, SLC4A7, ATP5F1A, MT-ND2, DAZAP2, CRABP2, SLC25A3, CCT4,
CLDN4, PIK3CB, SEL1L, HDLBP, FARP1, CCT7, DLGAP3, UBB, MTHFD2, EIF2S1, PRKAR1A, PANK3, HYOU1, WSB2, PSME4, ARF4, TBL1XR1, NME2, VDAC2, RALGAPB, JUP, SENP2, ERMP1, FAF2, RB1CC1,
IARS2, CSDE1, PSMA2, CA8, RPL8, DCAF7, MGP, AP2M1, NBR1, HIPK3, EIF3H, HNRNPC, PLK2, SF3B4, ARFGEF1, CADM1, CAP1, MRPS10, SLC39A9, TP53I3, PKM, DSTN, MED13, NHERF1, EEF1A1,
ATP5F1B, HSPB8, AHNAK, SELENOT, YME1L1, GSPT1, WDR26, TMED2, UHMK1, NOMO2, API5, RPL11, MT-ND5, RTN4, CALM2, RPL26, KRT80, CS, PFN1, DIP2B, AP1G1, PPIA, HSPB1, HSP90AA1, THSD4,
KPNB1, CDV3, STT3B, CLIP1, ESRP2, SLC39A1, TRPS1, EPCAM, SERPINA6, DDX21, ERLIN2, LY6E, ATP5PB, RPL37A, EZR, RAB11FIP1, PLS1, ATP6V1A, VDAC1, SON, GAPDH, ARL6IP1, GTPBP4, PAK2, DENR,
TRMT112, UBQLN1, FXR1, TFAP2C, LRRC59, KRT18, SERINC3, MT-ATP6, TDG, BNIP3L, NUFIP2, AMFR, DCUN1D1, GSE1, BTN3A3, HSPA5, RPL38, EIF3E, EIF4A1, RPS10, TTC39A, SERF2, KARS1, WBP2, LGALS8,
PAPOLA, EIF1, FRS2, WWP1, TOMM20, TNPO1, NF1, ARL3, HSPD1, EIF6, RPL35A, NACA, ST13, ZNF385A, RPS14, CERS2, EIF3M, RPL23A, FKBP5, SERINC1, PDIA3, CRKL, AZGP1, YWHAB, CLIC1,
DDX5, EIF4G1, ATP5F1C, FLNB, PGR, CHORDC1, RPS27A, NRIP1, SRP72, PLOD2, KRT8, PSMA6, JPT2, BHLHE40, HOOK1, NPM1, DICER1, KPNA2, S100A11, SLC40A1, ZFP91, VCP, CAPRIN1, CCT8, PGK1,
TP53I11, RSL1D1, AGR2, WIPI1, BAZ2A, XBP1P1, BAG6, GHITM, MT-CYB, PRELID3B, ACTB, MUC1, NSF, ENSA, MT-ND4, TFRC, TM9SF3, EIF2S2, AVL9, USP9X, CCT5, ANXA7, RPS24, ARHGAP35, TOB1,
RPL6, ACTR2, IARS1, AFF4, DLG5, RHOC, COPZ1, SEC62, PSMD3, DDB1, RPL9, KTN1, YWHAE, EIF5A, HSPH1, RPN2, RPS17, KIF5B, RAB7A, NQO1, TNRC6A, GNB4, EHF, PPP1R15B, ABCE1,
HNRNPA3, RPL32, MT-ND4L, MYBL1, RPL4, EIF4B, CDC27, PPP1CC, MPC2, XRCC6, SQSTM1, HNRNPA2B1, EIF3J, ABCC11, RC3H2, TMBIM6, PABPC1, CTSD, MAPRE1, KRT19, GOLGA4, CSNK1A1, RPLP0, PSMB7, BPNT2,
HIGD1A, POLDIP2, TPT1, SSR1, ESR1, DNAJB11, PSMD11, TNKS2, EIF4H, IER3, RBM24, PICALM, EIF5, DSP, PRLR, CAND1, TCP1, CLTC, PSMC6, RAD23B, GDI1, SKP1, ATP6V1E1, GLUD1, HSP90AB1,
SUDS3, ECT2, NUCLEOLIN, SHC1, RSL24D1, PRPF6, RPL19, VAV3, RAB18, PTP4A1, MTDH, RPL23, MORF4L1, EPRS1, HECTD1, CCND1, DHX9, SETD3, RPS18, TWF1, CANX, DLAT, RPS23, TSPAN13, DCTN5,
NMD3, CCDC47, DCAF6, EEF1G, PPP6C, CHCHD2, OSBP, NFE2L1
